Gene list: LJP009 HEPG2 24H-XMD-1499-3.33
Species: Homo sapiens
Database: Enrichr library LINCS L1000 Chem Pert
Set type: genes differentially expressed after treatment with a drug or compound
Resource: https://clue.io/

Up-regulated or higher (32):
- COL1A1 (collagen type I alpha 1 chain)
- MAGED1 (MAGE family member D1)
- CDKN1C (cyclin dependent kinase inhibitor 1C)
- TSPAN13 (tetraspanin 13)
- TMEM45A (transmembrane protein 45A)
- GFPT1 (glutamine--fructose-6-phosphate transaminase 1)
- ZBTB38 (zinc finger and BTB domain containing 38)
- FBN2 (fibrillin 2)
- COL9A3 (collagen type IX alpha 3 chain)
- ATP9A (ATPase phospholipid transporting 9A)
- ANXA3 (annexin A3)
- GUCY1A1 (guanylate cyclase 1 soluble subunit alpha 1)
- DLC1 (DLC1 Rho GTPase activating protein)
- DKK1 (dickkopf Wnt signaling pathway inhibitor 1)
- SRPRB (SRP receptor subunit beta)
- RFTN1 (raftlin, lipid raft linker 1)
- ME1 (malic enzyme 1)
- KDELR3 (KDEL endoplasmic reticulum protein retention receptor 3)
- F2RL1 (F2R like trypsin receptor 1)
- PROM1 (prominin 1)
- RRBP1 (ribosome binding protein 1)
- STC2 (stanniocalcin 2)
- SRPX (sushi repeat containing protein X-linked)
- ITGA6 (integrin subunit alpha 6)
- EFEMP1 (EGF-like fibulin extracellular matrix protein 1)
- TNFRSF10B (TNF receptor superfamily member 10b)
- GPX7 (glutathione peroxidase 7)
- LXN (latexin)
- LAMP5 (lysosome associated membrane protein 5)
- FGG (fibrinogen gamma chain)
- P4HA2 (prolyl 4-hydroxylase subunit alpha 2)
- SERPINE1 (serpin family E member 1)

Down-regulated or lower (29):
- CD44 (CD44 molecule (IN blood group))
- CDC42EP3 (CDC42 effector protein 3)
- CLEC11A (C-type lectin domain containing 11A)
- DNAJB6 (DnaJ heat shock protein family (Hsp40) member B6)
- ENPP2 (ectonucleotide pyrophosphatase/phosphodiesterase 2)
- ESR1 (estrogen receptor 1)
- FCER1A (Fc epsilon receptor Ia)
- FGFR2 (fibroblast growth factor receptor 2)
- GRB7 (growth factor receptor bound protein 7)
- H2AC25 (H2A clustered histone 25)
- HBB (hemoglobin subunit beta)
- HMGCS2 (3-hydroxy-3-methylglutaryl-CoA synthase 2)
- HOXB2 (homeobox B2)
- HOXB6 (homeobox B6)
- HSPB8 (heat shock protein family B (small) member 8)
- IRS2 (insulin receptor substrate 2)
- PAPSS2 (3'-phosphoadenosine 5'-phosphosulfate synthase 2)
- PCK1 (phosphoenolpyruvate carboxykinase 1)
- RAMP1 (receptor activity modifying protein 1)
- RANBP1 (RAN binding protein 1)
- SCGB1D2 (secretoglobin family 1D member 2)
- SCGB2A1 (secretoglobin family 2A member 1)
- TBL1XR1 (TBL1X/Y related 1)
- TFAP2B (transcription factor AP-2 beta)
- TM9SF3 (transmembrane 9 superfamily member 3)
- TMEM176B (transmembrane protein 176B)
- TNNT1 (troponin T1, slow skeletal type)
- TWIST1 (twist family bHLH transcription factor 1)
- WNT5A (Wnt family member 5A)
